Set: LJP006 PC3 24H-BMS-387032-0.12
Species: Homo sapiens
Database: Enrichr library LINCS L1000 Chem Pert
Set type: genes differentially expressed after treatment with a drug or compound
Resource: https://clue.io/

Up-regulated or higher (59):
EREG, NT5E, WFDC2, SCG2, TAC1, ENO1, LEPR, SLC15A2, ACKR3, PDE4B, KCNJ16, GNAL, AMACR, TDO2, VSNL1, P4HTM, ENO2, BEX1, BASP1, GRIA2, PXMP2, INA, STMN2, NEFL, OLFM1,
SNAP25, PTPRN2, LMO3, ANXA1, ALCAM, ERAP2, TKT, SPAG4, CLDN1, TXNIP, PNKP, SDC4, CXCL14, SYBU, CYRIA, SYT1, APOBEC3B, MCTP1, CHST15, SV2C, FOLR1, HSPA1A, CFH, HSPA6, DNAJC6,
RTN1, CXCL11, C6orf62, CLU, PFKL, USP6NL, NEBL, NRCAM, NEFM

Down-regulated or lower (39):
TCF4 PLAT SPRY4 PLBD1 TLE4 GATA3 CDKN1C LMO4 ANPEP CHMP6 STK10 ZNF532 PDZK1IP1 TIMP3 DLK1 TCN1 IGL LCN2 COL6A3 GATA2 MEIS2 IGFBP4 IFIT1 CA12 TYROBP
ASNS TFF1 ALDH1A3 COL1A1 ITGA6 FST DCHS1 CRABP2 CXCL12 IGHM FABP4 SFRP1 TGFBR3 KRT15
